Organism: Homo sapiens
Source: BioGRID ORCS
Library: Avana (CRISPRn, knockout, Cas9)
Format: Pool, positive selection
Genes scored: 2337
Analysis: STARS
Hit criterion: Score.2 (FDR) < 0.1
Study: Doench JG (2016), PMID 26780180

Hits (92):
- NF2 (NF2, moesin-ezrin-radixin like (MERLIN) tumor suppressor): STARS Score 24.9
- CCNC (cyclin C): STARS Score 18.1
- PDCD10 (programmed cell death 10): STARS Score 17.6
- CUL3 (cullin 3): STARS Score 15.8
- SUPT20H (SPT20 homolog, SAGA complex component): STARS Score 15.7
- MED12 (mediator complex subunit 12): STARS Score 14.8
- KIRREL1 (kirre like nephrin family adhesion molecule 1): STARS Score 14
- NF1 (neurofibromin 1): STARS Score 12.8
- TADA2B (transcriptional adaptor 2B): STARS Score 12.4
- TAOK1 (TAO kinase 1): STARS Score 11.5
- CUL5 (cullin 5): STARS Score 10.9
- PTEN (phosphatase and tensin homolog): STARS Score 9.93
- HPRT1 (hypoxanthine phosphoribosyltransferase 1): STARS Score 9.51
- ZBTB7A (zinc finger and BTB domain containing 7A): STARS Score 8.98
- MAP4K4 (mitogen-activated protein kinase kinase kinase kinase 4): STARS Score 8.52
- ARIH2 (ariadne RBR E3 ubiquitin protein ligase 2): STARS Score 8.5
- ACTN4 (actinin alpha 4): STARS Score 8.47
- UBE2F (ubiquitin conjugating enzyme E2 F (putative)): STARS Score 7.84
- SUFU (SUFU negative regulator of hedgehog signaling): STARS Score 7.84
- TAF5L (TATA-box binding protein associated factor 5 like): STARS Score 7.71
- DAZ3 (deleted in azoospermia 3): STARS Score 7.69
- TAF6L (TATA-box binding protein associated factor 6 like): STARS Score 7.43
- PRAG1 (PEAK1 related, kinase-activating pseudokinase 1): STARS Score 7.12
- RNF7 (ring finger protein 7): STARS Score 6.71
- SPRED1 (sprouty related EVH1 domain containing 1): STARS Score 6.68
- PICALM (phosphatidylinositol binding clathrin assembly protein): STARS Score 6.64
- SLC35A1 (solute carrier family 35 member A1): STARS Score 6.31
- MED23 (mediator complex subunit 23): STARS Score 6.19
- CAND1 (cullin associated and neddylation dissociated 1): STARS Score 6.15
- MED13 (mediator complex subunit 13): STARS Score 5.96
- PRY2 (PTPN13 like Y-linked 2): STARS Score 5.93
- PRY (PTPN13 like Y-linked): STARS Score 5.93
- MED10 (mediator complex subunit 10): STARS Score 5.87
- FBXO11 (F-box protein 11): STARS Score 5.84
- PTPN12 (protein tyrosine phosphatase non-receptor type 12): STARS Score 5.82
- TP53 (tumor protein p53): STARS Score 5.81
- TMSB4Y (thymosin beta 4 Y-linked): STARS Score 5.71
- TADA1 (transcriptional adaptor 1): STARS Score 5.67
- DAZ2 (deleted in azoospermia 2): STARS Score 5.66
- DAZ4 (deleted in azoospermia 4): STARS Score 5.66
- LATS2 (large tumor suppressor kinase 2): STARS Score 5.61
- LRRFIP2 (LRR binding FLII interacting protein 2): STARS Score 5.59
- RNF146 (ring finger protein 146): STARS Score 5.49
- LRP11 (LDL receptor related protein 11): STARS Score 5.47
- RB1 (RB transcriptional corepressor 1): STARS Score 5.46
- BPY2B (basic charge Y-linked 2B): STARS Score 5.34
- BPY2C (basic charge Y-linked 2C): STARS Score 5.34
- BPY2 (basic charge Y-linked 2): STARS Score 5.34
- KDM5D (lysine demethylase 5D): STARS Score 5.24
- AMOTL2 (angiomotin like 2): STARS Score 5.21
- DEFB110 (defensin beta 110): STARS Score 5.2
- HSFY1 (heat shock transcription factor Y-linked 1): STARS Score 5.12
- HSFY2 (heat shock transcription factor Y-linked 2): STARS Score 5.12
- ARHGAP35 (Rho GTPase activating protein 35): STARS Score 5.06
- RAB35 (RAB35, member RAS oncogene family): STARS Score 4.9
- RBMY1J (RNA binding motif protein Y-linked family 1 member J): STARS Score 4.9
- RBMY1F (RNA binding motif protein Y-linked family 1 member F): STARS Score 4.9
- EP300 (EP300 lysine acetyltransferase): STARS Score 4.86
- CFAP210 (cilia and flagella associated protein 210): STARS Score 4.85
- MED19 (mediator complex subunit 19): STARS Score 4.82
- DCAF17 (DDB1 and CUL4 associated factor 17): STARS Score 4.81
- C5orf58 (chromosome 5 open reading frame 58): STARS Score 4.8
- CREBBP (CREB binding lysine acetyltransferase): STARS Score 4.76
- MORN2 (MORN repeat containing 2): STARS Score 4.67
- CCDC122 (coiled-coil domain containing 122): STARS Score 4.66
- NRP1 (neuropilin 1): STARS Score 4.66
- SAV1 (salvador family WW domain containing protein 1): STARS Score 4.65
- ZNF781 (zinc finger protein 781 (pseudogene)): STARS Score 4.56
- C1orf146 (chromosome 1 open reading frame 146): STARS Score 4.56
- SESN1 (sestrin 1): STARS Score 4.49
- SLC24A5 (solute carrier family 24 member 5): STARS Score 4.49
- OR51D1 (olfactory receptor family 51 subfamily D member 1): STARS Score 4.47
- UBE2G1 (ubiquitin conjugating enzyme E2 G1): STARS Score 4.46
- RXRA (retinoid X receptor alpha): STARS Score 4.45
- UBE2R2 (ubiquitin conjugating enzyme E2 R2): STARS Score 4.44
- RALGAPB (Ral GTPase activating protein non-catalytic subunit beta): STARS Score 4.41
- ATP5MC3 (ATP synthase membrane subunit c locus 3): STARS Score 4.38
- LINC02906 (long independently transcribed non-coding RNA 2906): STARS Score 4.27
- PBRM1 (polybromo 1): STARS Score 4.22
- ASAH1 (N-acylsphingosine amidohydrolase 1): STARS Score 4.21
- VPS26C (VPS26 endosomal protein sorting factor C): STARS Score 4.21
- CDK8 (cyclin dependent kinase 8): STARS Score 4.2
- ARRDC3 (arrestin domain containing 3): STARS Score 4.14
- IFT54 (intraflagellar transport 54): STARS Score 4.12
- SENP8 (SUMO peptidase family member, NEDD8 specific): STARS Score 4.07
- F9 (coagulation factor IX): STARS Score 3.99
- ARHGAP12 (Rho GTPase activating protein 12): STARS Score 3.99
- CCM2 (CCM2 scaffold protein): STARS Score 3.97
- SPRY2 (sprouty RTK signaling antagonist 2): STARS Score 3.95
- MOSPD1 (motile sperm domain containing 1): STARS Score 3.93
- CHEK2 (checkpoint kinase 2): STARS Score 3.91
- PTPN14 (protein tyrosine phosphatase non-receptor type 14): STARS Score 3.91

Screen: Increased drug resistance in A-375, Vemurafenib 2 µM
With the Avana library screened in the lentiGuide vector, 92 genes showed vemurafenib resistance (A-375 cells; STARS analysis at FDR < 10%).
Cells: A-375 (Melanoma Cell Line)
Setup: Drug Exposure, 14 Days, Vemurafenib 2 µM
Phenotype: response to chemicals
